Organism: Homo sapiens
Source: Enrichr library LINCS L1000 Chem Pert
Set type: genes differentially expressed after treatment with a drug or compound
Resource: https://clue.io/

Up-regulated or higher (33):
IQGAP1, AKT1, RAC2, GJD2, CEP76, ALDH18A1, TDRD3, TP53BP1, HAVCR1, DPF2, ADAM11, ATP5F1D, ZNF451, LHCGR, NPHP4, USP14, FERMT2, CDKN2D, CA4, TRIM13, ATXN10, APIP, PLCE1, L1CAM, IDUA,
ADH5, FDFT1, HDAC6, PPP2R5D, HNRNPA3, POP4, PROS1, DTNA

Down-regulated or lower (34):
- ACADL (acyl-CoA dehydrogenase long chain)
- ALDOC (aldolase, fructose-bisphosphate C)
- AP3S2 (adaptor related protein complex 3 subunit sigma 2)
- APLNR (apelin receptor)
- ARMH3 (armadillo like helical domain containing 3)
- ASGR2 (asialoglycoprotein receptor 2)
- ASMT (acetylserotonin O-methyltransferase)
- ATP5MJ (ATP synthase membrane subunit j)
- BTBD7 (BTB domain containing 7)
- CAPN9 (calpain 9)
- CASP10 (caspase 10)
- CBX8 (chromobox 8)
- CD3G (CD3 gamma subunit of T-cell receptor complex)
- CHIC2 (cysteine rich hydrophobic domain 2)
- CLCNKB (chloride voltage-gated channel Kb)
- CSGALNACT2 (chondroitin sulfate N-acetylgalactosaminyltransferase 2)
- DBP (D-box binding PAR bZIP transcription factor)
- FBXO38 (F-box protein 38)
- FZR1 (fizzy and cell division cycle 20 related 1)
- GABBR1 (gamma-aminobutyric acid type B receptor subunit 1)
- GABRA6 (gamma-aminobutyric acid type A receptor subunit alpha6)
- GNAI3 (G protein subunit alpha i3)
- GPR161 (G protein-coupled receptor 161)
- HEBP1 (heme binding protein 1)
- HLF (HLF transcription factor, PAR bZIP family member)
- HLTF (helicase like transcription factor)
- MELK (maternal embryonic leucine zipper kinase)
- NABP1 (nucleic acid binding protein 1)
- NET1 (neuroepithelial cell transforming 1)
- NFKBIA (NFKB inhibitor alpha)
- NRIP3 (nuclear receptor interacting protein 3)
- P4HA2 (prolyl 4-hydroxylase subunit alpha 2)
- PHGDH (phosphoglycerate dehydrogenase)
- WIPF2 (WAS/WASL interacting protein family member 2)

Gene set: CPC012 MCF7 24H-BRD-K35483542-10.0
